Organism: Homo sapiens
Source: Harmonizome dataset LINCS L1000 CMAP Chemical Perturbation Consensus Signatures
Set type: small molecule perturbation
Association: gene-small molecule associations by differential expression of gene following small molecule perturbation
Measurement: gene expression by L1000 assay

Increased expression (171):
RPS6KA1, PCK1, ABCA8, SERPINA5, OSR2, ATP5IF1, GHR, CD72, ARHGEF3, GSTT1, CCL2, OCEL1, SDC3, WNT7A, MFSD11, SNCG, LAMB4, TNFRSF8, PIK3C2B, HAGH, TUBB4A, NDUFA9, SLC25A20, MYDGF, PMCH,
CIDEA, DSTYK, TK1, CLSPN, ACSF2, ANXA9, TUBA3D, ZDHHC14, TERF1, SLC25A23, SDHA, TIMP2, CASP6, MASP1, ZNF440, SUOX, SDF2, TBX1, ETNK2, LANCL1, PLA2G2A, TRIM21, BLCAP, SDHAP1, APMAP,
TMA7, NUP93, CAND2, TWIST1, REEP1, ISOC1, ECI2, GNPTAB, PODXL2, COX6C, UNG, ZNF701, DEGS1, EMILIN1, CDKN1C, VPS4B, KIRREL1, FILIP1L, MYLK3, ACOT8, SIRT2, CBR4, ACACB, MAP2K7, NAGA,
POLR2J4, PREP, HACD2, GFOD1, FDXR, MT1M, PHACTR4, ACSL1, ALDH9A1, PPIP5K1, WFS1, MOB1A, AP2M1, HOXC6, IGF1, OAZ2, DBF4B, ERVMER34-1, NARF, ALAS1, LUC7L3, PEX2, H2AC18, TSHZ2, FABP1,
GGCT, EIF4G2, DCXR, ASTE1, MAP3K3, ETFDH, RNF43, PPP1CC, RAB4B, WDR62, PRKACA, SNAP29, LIN7B, HADHA, TMEM50A, SLC4A3, LYVE1, PRKAR1A, CLN8, CYTH4, MEP1A, ZKSCAN4, TEAD3, KIFBP, ECHS1,
GNAI2, THRB, CFI, TSN, PPFIA3, SEMA3A, ACVRL1, HSDL2, PGRMC1, FBXO9, BCAP31, ECH1, PAFAH2, CHST5, CLIC5, SP110, ASF1B, DUSP21, NAT1, TMUB2, ASCC3, HCCS, SEPTIN2, PDPN, ZNF264,
ACADS, HSD11B2, CTSF, MAP4K1, HESX1, LGALS9, PINK1, EPO, RAB40B, B4GAT1, UNC119, C1GALT1C1, PCDHA10, IFI6, STMN1, RAP1GAP, SSBP2, ZNF654, TNNI3, LSAMP, NEUROG3

Decreased expression (172):
ZNF202, BHLHE40, ARHGEF2, MYC, IL4R, SPATS2L, SMAD7, HMGA2, CEBPB, MLLT10, PRELID3A, TRIB3, YARS1, SHMT2, CCNB1IP1, GFPT1, XBP1, CAPG, CRH, PUM3, PAPPA2, KDM5B, HES1, ZNF93, KCNJ15,
RSL1D1, EPHA2, INTS3, SIRPB1, GCLM, WWOX, USP20, CEACAM6, NFATC1, ZNF692, DDIT4, FBXL2, NSD2, SALL1, PDIA5, UGGT2, RAB38, POU2AF1, THADA, ATP2C1, ALX1, DCAF17, PPP1R15A, SINHCAF, RIPK2,
SVIL, RAB20, CAMSAP1, KRT6B, DGKI, ACVR2B, SPRR1B, MYO10, DAZAP1, POLI, FOSL1, STAM, HSPA1A, NOTCH3, ZC3H7A, GFI1B, MALT1, ZNHIT6, CAPN1, KYNU, STC2, RRN3, S100P, TAL1, FKBP11,
KRT6A, TXNRD1, FOS, LTF, DSCAM, ZPR1, VEGFA, FXYD6, KAT5, ARHGAP26, TMEM258, VRK2, ENTR1, MUC5AC, FBXL14, AKR1B10, NFKBIA, TGIF1, WDR74, RRP12, BASP1, SLC2A3, INPP1, AKR1B1, IRS2,
RPA4, STK24, NOP2, PHLDA1, SLC7A11, SMAGP, NOP53, TSPOAP1, TREM1, IL21, DPP3, MTPAP, NMB, ZNF253, FOSL2, PCSK2, SCN3A, TRAF3, LRP8, WAC, RIT1, ID1, SLC3A2, JCHAIN, MAPK6,
TCF7L2, TTC27, ARHGAP24, PTER, DVL1, GTF2IRD1, GNAQ, MPO, PUS1, AZU1, SLC12A6, LAMC1, MGAM, QTRT1, CCT4, S100A12, ZNF282, ANXA1, SLC25A37, KPNA4, INAVA, KRT37, FNDC3B, TIAL1, GMPR2,
PDS5B, GTPBP4, POFUT2, ZNF33B, TRMT11, EDEM3, POLR3D, CA14, DUSP5, MTA1, PER1, FARP1, IL24, PAX8, NUBP1, SENP6, CHD1L, EIF4EBP1, PERP, QSER1, SOX9, NPC1

Set: BRD-K64535513
